# CRCGN008_HEPG2_24H:C06

Organism: Homo sapiens
Source: Harmonizome dataset Carcinogenome Chemical Perturbation Carcinogenicity Signatures
Set type: small molecule perturbation
Association: gene-small molecule perturbation associations by differential expression of gene following small molecule perturbation
Measurement: gene expression by L1000 assay

benzyl-alcohol 1.24 um perturbation at 24 h in HEPG2 (Carcinogenome)

Increased expression (29):
PEX11A, SQOR, ADRB2, AMDHD2, BACE2, PPARG, LOC122526780, PRR15L, INPP4B, CCL2, SNAP25, EGF, CEP57, RRS1, VGLL4, CYCS, GSTZ1, PPFIA2, OMD, EPHA3, PMM2, CCNG1, ANK2, TLR4, GAS2,
PAF1, IKZF1, RABEP1, SPTAN1

Decreased expression (23):
DNAJA3 ALDH1A1 DHRS7 MAPK13 PSMD10 OXA1L IFRD2 SPAG4 TXNDC9 PKIG FOS ERO1A CASP7 PAM16 ST6GALNAC2 RRP12 CLDN1 SLC25A28 MAGT1 KCNH2 KLF1 DNASE1L2 APOC1
